Set: Notch3 Adhesion Progression Ovarian GSE132737 1
Species: Mus musculus
Database: Enrichr library RNAseq Automatic GEO Signatures Mouse
Study: GSE132737
Set type: genes differentially expressed between conditions of a GEO RNA-seq study

Up-regulated or higher (249):
B4galnt1 Alx4 Srgap3 Zfyve28 Deptor Capn5 Cnksr3 Uvrag Camk2d Rac3 Sall2 Gpc6 Dennd2a Anks6 Bgn Gas6 Alpl Plekhg2 Gper1 Clip2 Lrp4 Snai2 Mtss2 Elfn1 Dclk1
Myo7a Ank1 Rbms3 Col5a3 Pros1 Chst2 Glt8d2 Itpr2 Qpct Nhsl2 Gpr176 Cdsn Lrrc32 Atp2b4 Dclk2 Rnf122 Hecw2 Casd1 Dsel Fbxo32 Ctif Rcbtb2 Sstr2 Dnajb5 Ggt7
Zcchc24 Hmx3 Gfra4 Gp1bb Dennd2b Evl Lsp1 Nptn Abat Etv1 Ttc28 Itga9 Mecom Foxc1 Fgfr1 Npas4 Setbp1 Svil Ikbip Ece1 Fat4 Cdh24 Il33 Pax6 Atxn10
Ednra Acvr1 Xkr5 Dlx5 Ak1 Fhod1 Cspg4 Lzts1 Gpm6b Nrep Fam171b Zfp354c Zfp532 Ephb1 Emp2 Nfatc4 Gng11 Ccn5 Pdgfrb Adh7 Kif26b P3h3 Pde1b Rab39b Lgalsl
Fst Pmp22 Lingo1 Rhoj Mfap2 Ddah2 Rnf24 Zfp629 Cd109 Cdh11 Tspan12 Adgra2 Adgrl3 Ank3 Sh3kbp1 Pcyt1b Npr2 Dlx6 Scara3 Tnc Gpc4 Samd14 Cd248 Cyp7b1 Thbs3
Sntb1 Meox1 Masp1 Pde1a Marcks Fkbp9 Vash2 Mcpt1 Eif4e3 Lmo7 Pou6f1 Epha3 Armcx6 S1pr1 Rerg Entpd4 Cdh22 Trib2 Serpinb9 St3gal3 Col14a1 Tcf4 Angpt4 Kif21b Klf7
Pakap Ccn3 Sik1 Ldb3 Zfp862-ps Specc1 Fbn1 Cd276 Pde3a Peg10 Dsc2 Zfp362 Tspan18 Bcl2 Sspn Rtl5 Tcf7l1 Coro2b Eva1a Kdelr3 Pcdhga7 Plpp3 2510009E07Rik Tgfb2 C77370
Map2 Sorbs2 Dkk3 Adamts2 Gnao1 Rcn1 Pdgfrl Tfr2 Smarca1 Adgrl1 P4ha3 Gjc1 Itga11 Zfp703 Slc12a7 Hoxc4 Prdm1 Tmtc1 Zfp704 Bmp1 Ptpdc1 Plxnd1 Slc23a2 Fkbp7 Lrch2
Nptxr Slc26a2 Enox1 Plagl1 Fbln1 Rcn3 Gm9755 Fmnl3 Adamts12 Scn1b Dixdc1 Mdga1 Copz2 Htra3 Iglon5 Smoc1 Plppr2 Arhgef25 Ebf1 Vldlr Loxl1 Serpina3g Jam3 Cdk14 Pygo1
Mmp19 Cbs Aph1b Il6 Fbln7 Clca3a1 Zcwpw1 Itgb5 Tuba1a Ncald Nynrin Meis3 Ghr Cacng7 Tmem198b Fmod Slc1a4 Slc43a1 Pgf Fam53b Ackr3 Septin5 Snn Anxa6

Down-regulated or lower (250):
1110002E22Rik, 1700025G04Rik, 2510002D24Rik, Abca3, Abhd11, Abhd6, Acot4, Adat1, Adgrf4, Adgrg2, Ahcyl2, Ak4, Aldh1a1, Alkbh7, Anxa1, Anxa3, Aox3, Ap5b1, Apol7a, Arhgap45, Arl4d, Atp8a1, Atp9a, Avpi1, B3gnt7,
B4galt4, Baiap2l1, Bcl3, Bdh1, Bdnf, Bex2, Card19, Ccdc88c, Ccdc92, Cdc14a, Cdc42ep2, Cdh3, Cdkl5, Cebpa, Cenpv, Cnksr1, Cpt1a, Cryab, Cyb561, Dctpp1, Ddc, Dedd2, Dlk2, Dlx3, Dock5,
Dock8, Dock9, Dtnb, Dtwd1, Dusp3, Ect2, Edn1, Edn2, Egln3, Enpp1, Enpp4, Eomes, Epb41l1, Eps8l2, Ern1, Esam, Esrp2, Evpl, Fbxo33, Fdx1, Fgf5, Foxo6, Frrs1, Gata5, Gclm,
Gcnt1, Gdf6, Ggct, Gjb4, Gm11400, GM20425, Gm21854, Gm2810, Gpat3, Gpr132, Gse1, Hand2, Hmgn5, Hoxd11, Hoxd8, Htra1, Icam1, Il17re, Il18rap, Il22ra1, Itga3, Itpk1, Itpr1, Kcnk5, Kcnn4,
Klf4, Klhl2, Lamc2, Larp1b, Lfng, Lgals1, Lif, Llph-ps2, Lmln, Lmtk2, Lpl, Lrba, Lrrc1, Lrrc8b, Lsr, Lyrm9, Mal2, Map3k9, Marchf9, Mb21d2, Mbnl3, Mcoln2, Mcub, Mmachc, Mpzl2,
Msh6, Msln, Mtcl3, Mtmr1, Mycn, Nap1l2, Nbeal2, Nceh1, Nhsl3, Ninj1, Nipsnap1, Nol7, Nopchap1, Npcd, Nr2c2ap, Nt5e, Nup210, Osbpl3, P2ry2, Pak6, Palm3, Pard6b, Pcdh7, Pcdh9, Pdpn,
Pglyrp3, Pif1, Pigo, Pim1, Pim2, Pip4k2a, Pla2g12a, Plch1, Plcxd2, Plekhh1, Plekho2, Plpp2, Plppr4, Pnpla2, Pnpo, Ppl, Ppp2r5b, Prdm8, Prelid3a, Mbp, Prkag3, Procr, Pstpip1, Ptpn13, Ptprb,
Pxmp2, Pxn, Rab11fip1, Rab5if, Ralgapa2, Rassf7, Rbck1, Rbm47, Rfk, Rhot2, Rhpn2, Rnaseh2a, Rph3al, Rpia, Rpp25, Rpusd1, Rtn1, Sack1g, Sack1h, Sbsn, Sema3a, Sft2d2, Sh2d5, Sh3tc1, Shb,
Shroom3, Shtn1, Slain1, Slc16a10, Slc16a13, Slc1a5, Slc22a23, Slc25a19, Slc35g1, Slc9a2, Slco2a1, Slco5a1, Smpdl3b, Snph, Spire2, Ssx2ip, Star, Ston2, Strbp, Syngr2, Tagap, Taldo1, Tbx18, Tead4, Tfcp2l1,
Tg, Thrb, Thsd4, Tinagl1, Tirap, Tjp1, Tkt, Tle3, Tmem62, Tnfsf9, Tpd52, Tpd52l1, Traf3ip2, Trim8, Ttc9, Tuba4a, Unc119b, Upk1b, Usp6nl, Vstm5, Wnt10a, Zbtb7b, Zfp462, Zfp568, Znrf2
